Set: CPC006 SW620 6H-BRD-K35716340-12.0
Species: Homo sapiens
Database: Enrichr library LINCS L1000 Chem Pert
Set type: genes differentially expressed after treatment with a drug or compound
Resource: https://clue.io/

Up-regulated or higher (40):
AKAP13, ALDH18A1, ARFGEF1, AURKA, BICD2, BTBD3, CD8B, CDC27, CDH3, CEP76, CHRNA2, COL4A3, CYP2R1, DDX17, DEGS1, DPH5, FGF18, H2BC8, HABP4, HTR3A, IL15, IPO9, ISL1, ISYNA1, KCND3,
KIAA0894, KLF3-AS1, KLHL20, LHCGR, LSR, MAP2K2, MEIS3P1, MTF2, MTMR7, NBR1, PATJ, PGGT1B, PPCDC, TRAM2, ZWINT

Down-regulated or lower (40):
AP1M2 ATRX ADRB3 GNAT1 DCP1A DCTN1 CEBPE PSMC6 FEZ2 PCLAF HPRT1 AKIRIN2-AS1 NFATC4 CALCRL GOLPH3L CEP135 DAXX NALF2 PPP2R3C HCG4B AKR1A1 FLOT1 ABHD5 DPYD LARP1
SORBS3 CACNA1I ASPH LGI1 ANKRA2 CYP51A1 HNRNPH2 SH3BP5 CHKA HNRNPL COL8A1 DRD1 CAPRIN2 CIB2 CCDC40
